Compound: ceftazidime
Species: Homo sapiens
Database: DSigDB
Evidence: expression signature from Connectivity Map microarrays

Down in PC3 cells (5):
ZNF32, SRSF11, ULBP2, NPM3, CSTF2T
